Organism: Mus musculus
Source: Enrichr library HDSigDB Mouse 2021
Set type: gene signatures collected for Huntington's disease research
Resource: https://www.hdinhd.org/

Genes (73):
Kmt5a, Dpp8, Kcnip2, Dpy30, Idh3a, Tef, Ccser2, Rcan2, Crls1, Cacna2d1, Mapre2, Inpp5a, Nacc2, Akap7, Tbc1d10c, Sidt2, Zdhhc7, Rnf40, Polr2j, Zmiz2, Slc41a3, Pfkl, Srl, Ate1, Hcn2,
Cdc14b, Cryba4, Pgm5, Ubap2l, Nutf2, Ccnd2, Acvr2b, Pgap2, Slc31a1, Ulk2, Meis1, Coa5, Gchfr, Usp39, Kcne1, Stx7, Gtpbp2, Tpcn1, Ctnnal1, Ptprs, Prkx, G3bp2, Cog6, Tnfaip2, Tpp2,
Snx4, Psma3, Cd300lg, Nomo1, Vps54, Wnk1, Fam76a, Cnksr3, Ahnak, Dpp3, Ube3b, Fxn, LTO1, Abhd5, Ano10, Rab5a, Fam234a, Rcsd1, Gucd1, Mapk14, Ghr, Cycs, Gzmm

Gene set: Down-regulated Genes In The Heart Of Dox Treated FRDAkd Mice At 3 Wk GSE98790
Study: GSE98790
